ATP1B1
Homo sapiens, CM4AI KOLF21J CRISPRi Gene Perturbation Atlas, Harmonizome

Up-regulated genes (269):
AANAT, ACACB, ACOT1, ACTL10, ADGRE3, ADGRG3, AGR2, ALB, ALKBH1, ANGPTL3, ANGPTL8, ANHX, AOC3, ARHGAP40, ARHGEF6, ASB18, ASCL5, AXIN1, B4GALT3, BARX1, BCAR3, BCAS1, BPIFC, C11orf16, C16orf86,
C1orf105, C1orf87, C20orf144, C2orf78, C3, C6orf163, CACNG3, CAMK1G, CBFA2T3, CCDC152, CCDC17, CCDC85A, CCL5, CD164L2, CHRNG, CIMAP1D, CIROZ, CLEC18B, CLEC4G, CLEC6A, CLXN, CNTNAP2, COIL, CORO1C, CORO2B,
CPHXL, CPLANE1, CPLANE2, CPLX1, CPT1C, CRYAB, CSF3R, CYP26A1, CYTH1, DCAF4L1, DEPP1, DIO1, DIO3, DLK2, DLL4, DNAAF6, DNAH6, DRC7, DYDC1, EHF, EIF4B, ELAVL4, ENOSF1, ERVFRD-1, ERVW-1,
EXOG, FAH, FAM216B, FAM217A, FAM219B, FAM25G, FAM43A, FAM90A1, FCER2, FLNB, FNDC7, FOXK1, FXYD3, GADL1, GDPD4, GFI1B, GLRB, GLT8D2, GMCL2, GOLGA6L7, GOLGA8H, GPR149, GPR35, GPR61, GPRASP3,
GRIN1, GSTT2B, H1-6, H3C4, HEATR9, HES2, HS6ST2, HYDIN, IDS, IFNK, IFT70A, IL4I1, IL5RA, INTS3, ITGA1, JSRP1, KCNJ15, KCNK12, KCNMA1, KCNU1, KIF12, KISS1R, KLHL10, KLHL31, LHPP,
LOXHD1, LRPAP1, LRRC41, LRRC55, LSP1, LURAP1L, LY6G6D, LY6K, MAGED4B, MAP3K7CL, MAPK11, MARCOL, MATCAP2, MDFIC2, MEIS2, METTL25, MFAP3L, MFNG, MINAR2, MMP3, MORN5, MS4A6E, MSC, MTNR1B, MUCL3,
NAA40, NDP, NEUROD4, NLN, NLRC4, NPIPA7, NPIPA8, NPIPB6, NXPH4, NYAP2, OAS1, OAS3, OCM, OCSTAMP, ODAD1, OR2A1, OR2D2, OR52A5, OR6C4, OSBPL6, OSCP1, PAX2, PCDH12, PCDH8, PCDHA13,
PCDHB4, PCDHB8, PCDHGA9, PDAP1, PDZD9, PEAK3, PI16, PIWIL1, PLEKHG7, PPCDC, PRCD, PRDM5, PRR22, PRSS48, PZP, RASIP1, RBM44, RDH13, REN, RIN1, RNASEL, RNF183, RPL29, RTL5, RYBP,
SBNO1, SCN4B, SDS, SERPINE1, SFRP1, SGCA, SHLD2, SIAH3, SLC15A3, SLC22A14, SLC28A2, SLC38A10, SLC5A7, SLC5A8, SLC6A20, SLCO1C1, SLITRK1, SLX4, SMG7, SMURF2, SNAI2, SORT1, SPAG6, SPINT4, SPNS2,
STRC, TAF15, TAFA3, TAL2, TAS2R1, TAS2R13, TBC1D8B, TBPL2, TCN1, TDRD5, TEKT5, TGM1, THBS3, THSD1, TIGD3, TLE6, TMEM171, TMEM204, TMEM276, TMEM63C, TMEM86A, TMIGD3, TMPRSS4, TNFRSF6B, TNFSF9,
TNIP3, TRAPPC2, TRAPPC9, TRIM31, TSSK6, TUBA3D, TXLNA, TYRP1, USP50, UTS2, VN1R1, VPREB3, VWC2L, WDR90, WFDC8, XCL1, ZBED6, ZBTB16, ZSWIM5
